Silenced gene: ZDHHC5
Species: Homo sapiens
Database: CM4AI KOLF21J CRISPRi Gene Perturbation Atlas, Harmonizome

Up-regulated genes (262):
PTGDR2, MTX2, CFAP299, SLCO1B1, MYO1A, C12orf75, NOTCH2NLR, FAM180A, ZNF366, IL40, GOLGA8T, PLCB1, AGBL1, KIAA1755, SMIM22, OR2A25, ERP44, ACY3, IL16, DEFB109B, KCNH6, KLK15, DYNAP, SLC13A4, CHRNA9,
MDFIC2, DNAJC5B, HAND1, GLRA3, CHI3L1, OXT, ZNF233, KLHDC8A, TAS2R13, PON1, ZNF99, HUS1B, TRPV3, KRT72, CLEC9A, BIN2, RNF222, SERINC4, FOLR1, ZNF503, TEX13C, TICAM1, OR2D2, LOC107986837, KCND3,
TLR7, C2CD4A, P2RX1, H2AC1, EIF2D, ARPIN, C3orf80, MAGEB17, H4C12, LLPH, JRKL, TBC1D28, IGF2, SLC9A3, RAET1G, NELL1, FOSB, CXCL16, MRC1, ASCL2, COL6A3, EOLA2, GDNF, GFI1, PLPP4,
MAP1LC3C, DEFB131B, CHMP5, THRB, CPA1, SERPINA10, TRIM54, SLC6A3, PDE1A, PI4KB, YIPF4, RING1, APOBEC3A, KLHL10, SFTPB, HEXIM2, ROPN1B, NPR3, FRMPD1, GJA3, MYL3, BANF2, POPDC2, AANAT, SLC6A8,
CAPN9, CUEDC1, ANKRD33B, MEOX1, LVRN, LMX1B, DEFB134, CPB2, PRM1, CKB, RGR, CCL17, LBHD2, CLCNKA, MGP, SPP2, GPR17, LHFPL5, CRHR1, ECM1, MAP3K7CL, BRDT, ITGB7, PDYN, SLC6A1,
HTRA4, PVRIG, RGS8, SLC6A13, HOPX, ADRA1B, AAMDC, CEACAM20, CFAP97D2, BDH1, TAF7L, GPD1, KLRF1, IL6, WAS, ZC3H11D, C1QTNF9, LMTK3, CLDN2, PADI3, TCF21, MAGEA4, NMRAL1, SULT1C3, PAX2,
A2M, BSX, GBP6, EFCAB13, DNAJC25, PPP1R26, TSHZ1, RETNLB, GRID2, PTDSS2, MAPK1IP1L, KCNRG, PPP1R14D, SHANK3, TWSG1, NIPAL4, TMIGD1, RIN2, DGKA, PLG, NXPE2, CPLANE2, ODF4, COL19A1, MSMB,
C2CD4C, LRRC24, KCNA1, FOXD1, EPS8L3, PRR23A, TLE6, TAF6L, TGM5, P2RX6, POMT2, HBA2, CAPSL, CIMIP6, EFCC1, AXDND1, DPEP1, CENPU, SSTR1, GCHFR, PCDHGB3, RAX, PRR22, GREP1, UTS2B,
C1QL4, FLI1, CYP2D6, C1QL3, DAB2, DCDC2C, TBX1, CAMK1G, TRIM29, HMGN5, UNC13C, NQO2, AQP7, CDRT15L2, DLL4, THTPA, CARD18, CBY2, CLRN1, REG4, CDCP2, RGS4, CFAP276, SOX14, GRIN3A,
VCAM1, CD6, HKDC1, SLC26A1, CYB561, PASD1, GSC, CD68, CYP26B1, ACSM2A, SIMC1, CRYZ, RTN4RL1, CD22, RREB1, ANKRD34B, PWWP3B, OR56B1, TGM7, C13orf42, PPP1R3G, IGFL2, ZC3H12D, TENT5D, SLC2A5,
SLC39A5, C4orf36, THSD8, EIF2B3, GUCY1A1, TCEA3, LDHAL6B, OR1L6, GFI1B, LOC112694756, RHOJ, SLC33A1
